# Tucatinib_NCI-H23

Organism: Homo sapiens
Source: Harmonizome dataset Tahoe Therapeutics Tahoe 100M Perturbation Atlas
Set type: drug perturbation
Association: gene-drug perturbation associations by differential expression of gene following drug perturbation
Measurement: gene expression by RNA-seq

Tucatinib perturbation in NCI-H23 cell line (Tahoe Therapeutics)

Increased expression (100):
- ITPR2 (inositol 1,4,5-trisphosphate receptor type 2)
- AKAP12 (A-kinase anchoring protein 12)
- PDE10A (phosphodiesterase 10A)
- IMMP2L (inner mitochondrial membrane peptidase subunit 2)
- PDE4D (phosphodiesterase 4D)
- GRAMD1B (GRAM domain containing 1B)
- MYH9 (myosin heavy chain 9)
- MDGA2 (MAM domain containing glycosylphosphatidylinositol anchor 2)
- EEF2 (eukaryotic translation elongation factor 2)
- ATXN1 (ataxin 1)
- TANC2 (tetratricopeptide repeat, ankyrin repeat and coiled-coil containing 2)
- PRELID2 (PRELI domain containing 2)
- ZCCHC7 (zinc finger CCHC-type containing 7)
- AEBP2 (AE binding protein 2)
- ERC1 (ELKS/RAB6-interacting/CAST family member 1)
- AGAP1 (ArfGAP with GTPase domain, ankyrin repeat and PH domain 1)
- HIVEP2 (HIVEP zinc finger 2)
- HSP90AB1 (heat shock protein 90 alpha family class B member 1)
- USP34 (ubiquitin specific peptidase 34)
- WWOX (WW domain containing oxidoreductase)
- IGF1R (insulin like growth factor 1 receptor)
- MACF1 (microtubule actin crosslinking factor 1)
- ANO6 (anoctamin 6)
- GBE1 (1,4-alpha-glucan branching enzyme 1)
- TPM3 (tropomyosin 3)
- AFF3 (ALF transcription elongation factor 3)
- EIF4G3 (eukaryotic translation initiation factor 4 gamma 3)
- HNRNPA1 (heterogeneous nuclear ribonucleoprotein A1)
- FNDC3B (fibronectin type III domain containing 3B)
- ERO1A (endoplasmic reticulum oxidoreductase 1 alpha)
- THSD4 (thrombospondin type 1 domain containing 4)
- ATP1B3 (ATPase Na+/K+ transporting subunit beta 3)
- HSPA8 (heat shock protein family A (Hsp70) member 8)
- COPA (coat protein complex I subunit alpha)
- EIF2AK2 (eukaryotic translation initiation factor 2 alpha kinase 2)
- PRH1 (proline rich protein HaeIII subfamily 1)
- LRPPRC (leucine rich pentatricopeptide repeat containing)
- KCNMA1 (potassium calcium-activated channel subfamily M alpha 1)
- DOCK5 (dedicator of cytokinesis 5)
- FMNL2 (formin like 2)
- GOLGB1 (golgin B1)
- WNK1 (WNK lysine deficient protein kinase 1)
- UBR4 (ubiquitin protein ligase E3 component n-recognin 4)
- PRKCE (protein kinase C epsilon)
- PHF21A (PHD finger protein 21A)
- MTHFD1L (methylenetetrahydrofolate dehydrogenase (NADP+ dependent) 1 like)
- DST (dystonin)
- PPP6R3 (protein phosphatase 6 regulatory subunit 3)
- POTEF (POTE ankyrin domain family member F)
- MKLN1 (muskelin 1)
- YAP1 (Yes1 associated transcriptional regulator)
- CNOT4 (CCR4-NOT transcription complex subunit 4)
- ZNF638 (zinc finger protein 638)
- MBD5 (methyl-CpG binding domain protein 5)
- MACROD2 (mono-ADP ribosylhydrolase 2)
- CAMTA1 (calmodulin binding transcription activator 1)
- EXOC6B (exocyst complex component 6B)
- BRD2 (bromodomain containing 2)
- YBX3 (Y-box binding protein 3)
- ATP11A (ATPase phospholipid transporting 11A)
- HERC4 (HECT and RLD domain containing E3 ubiquitin protein ligase 4)
- RICTOR (RPTOR independent companion of MTOR complex 2)
- SEMA3C (semaphorin 3C)
- PCBP2 (poly(rC) binding protein 2)
- STAT3 (signal transducer and activator of transcription 3)
- RERE (arginine-glutamic acid dipeptide repeats)
- SIK3 (SIK family kinase 3)
- UBE2H (ubiquitin conjugating enzyme E2 H)
- TAS2R14 (taste 2 receptor member 14)
- INTS6 (integrator complex subunit 6)
- ANKRD36 (ankyrin repeat domain 36)
- SNRNP200 (small nuclear ribonucleoprotein U5 subunit 200)
- RPL3 (ribosomal protein L3)
- SVIL (supervillin)
- RNF213 (ring finger protein 213)
- AKAP9 (A-kinase anchoring protein 9)
- SAMD4A (sterile alpha motif domain containing 4A)
- EXOC4 (exocyst complex component 4)
- RABGAP1L (RAB GTPase activating protein 1 like)
- ATRX (ATRX chromatin remodeler)
- SND1 (staphylococcal nuclease and tudor domain containing 1)
- PYGL (glycogen phosphorylase L)
- SNAP25 (synaptosome associated protein 25)
- LOC112694756 (uncharaterized LOC112694756)
- CCND2 (cyclin D2)
- ZBTB1 (zinc finger and BTB domain containing 1)
- PKM (pyruvate kinase M1/2)
- RAD51B (RAD51 paralog B)
- SMAD3 (SMAD family member 3)
- VPS13B (vacuolar protein sorting 13 homolog B)
- EML4 (EMAP like 4)
- CLIP1 (CAP-Gly domain containing linker protein 1)
- CSGALNACT1 (chondroitin sulfate N-acetylgalactosaminyltransferase 1)
- KDM2A (lysine demethylase 2A)
- ERRFI1 (ERBB receptor feedback inhibitor 1)
- DENND5B (DENN domain containing 5B)
- NLGN1 (neuroligin 1)
- HNRNPU (heterogeneous nuclear ribonucleoprotein U)
- LPP (LIM domain containing preferred translocation partner in lipoma)
- TLN1 (talin 1)

Decreased expression (100):
TFPI2 GAPDH TXNRD1 EGR1 PTMA RPLP1 CALM2 TM4SF1 RPL35A RPL12 MYL12B EIF1 NABP1 SRGAP1 RTN4 VIM MYL12A ACTG1 RPL23 RPS8 HSPA5 KPNA4 WSB1 CAPZA1 STAT1
ITGB1 TPT1 TOP2A CENPF STC1 RPL26 MKI67 HSP90B1 RPS27A SMC4 RACK1 PABPC1 ZFR RPS27 BZW1 TMEM41B IER3 FTL H3-3B MT2A RPLP0 ARL6IP1 RPL36A RPS29 RPS6
HMGA1 ASPM UBB RAD21 ATP5F1B DIAPH3 PHIP RPL34 CAP1 S100A6 VDAC1 TPX2 RPS3 RPL31 CENPE RPL17-C18orf32 NAMPT NR4A1 TPI1 RPS24 CAVIN1 RPLP2 EIF2S2 RHEB DOCK3
ARPC2 RPL5 LDHB RIGI DEK ELL2 G2E3 RPL19 LOC102724023 S100A11 DUSP6 RASAL2 TUBA1C SLC25A36 KPNB1 NPM1 SQSTM1 RPS15 CCNL1 FLOT1 SGO2 CRK TAX1BP1 RPS16 RB1CC1
